# NHLRC2

Organism: Homo sapiens
Source: CM4AI KOLF21J CRISPRi Gene Perturbation Atlas, Harmonizome

Up-regulated genes (251):
SLC35G5 RASA4B ANKRD63 IRX4 SYT5 DNAH12 MATCAP2 CCNA1 TMEM121 ATOH7 GRAPL LCN12 CYP2B6 SPNS2 GUCY1A1 ABR OTX1 PLPBP FOXC1 LIX1 DRD3 GJA5 POTEJ NEURL1 SPATA46
CHRDL2 ARHGAP36 LRRC8E OR2J2 MTHFD2 PRSS33 TPP2 KCNE1 WASF2 NR4A3 FRMPD2 IZUMO3 NGB GPAT3 ARX TSPYL6 ST6GALNAC3 ABTB1 P2RY6 TENT5D CHAD SLC22A1 CIMAP1D C17orf113 C5orf34
CATSPER3 SLC22A24 CCNE1 OR51B5 OR9Q1 SELPLG SLC6A4 PITPNM3 CABCOCO1 CD300LF GPAT2 GPRC6A FAM221B MYLK3 FAM174A ARL17B CPTP GPRASP3 GPRC5A SH3TC2 OLAH REG1A C16orf78 NR1D1 PLXDC1
MORN5 EVPL SRL PRSS36 CXCL13 HSD17B13 SH2D6 NSMCE2 EOLA1 OR1L6 PTH2R MORC1 CFI RNF152 MYMK LOC128125816 PCDHB12 TBX20 SP6 RAC2 MAEL B3GNT3 PCDHGB7 ZNF324B TMOD3
C1R GBX2 ZCCHC14 ACKR1 ATP5MGL CNST MYO1A CCDC87 SERPINA12 TEX26 IQCN LCN1 CAMK1G NPIPB5 SPX CYBB TGM3 MAP1LC3C PSD2 SV2B TMPRSS11A PTH RNH1 PCBP2 GPR12
SCN3A HMGB4 PACSIN3 GNAL RTN4RL1 C10orf53 SULT6B1 CAPN15 SIM1 APOF BCAR1 SFTPB LAMP3 AKR1B10 TNFRSF13B GPC4 CAGE1 LINC02798 CCL3L3 DDX17 H3C2 LOC102724877 VCX3B MNX1 CNR2
ZFP36L2 NHLRC4 OTOP2 SLC5A1 STEEP1 TBC1D9B ADORA3 SPMIP3 MATK EMP1 ARHGAP5 NOBOX ADTRP FSCN2 HES7 SLC49A3 TMEM271 ACOX2 NUDT18 C13orf46 GCSAM TMPRSS12 ZNF648 EGFLAM PPAN
SLC9A2 TMEM229B GOLGA6L10 OOSP3 TBC1D8 LOC122319696 DUSP26 SPINK1 CHRNB4 TNMD DCST1 SUSD2 ACE2 EIF3CL LEP DCAF8L2 OTP CFAP141 OCLN SFXN3 CLK2 FOXD1 PCDHGB4 INO80E DND1
IFNK TAS2R13 HIP1R NR1I3 FOXG1 PRAP1 TAS1R1 GYS2 ATP13A4 ABCA5 C11orf16 OR2AT4 GLYATL3 ARGFX TBXT NDRG1 ACRBP ICAM4 ARPP21 CORO6 TENT4A GNG13 ACOT1 DNM1L MAMLD1
CTSW NSD2 MROH6 GGTA1 SWT1 MMP17 DERPC CFAP126 LIPF SHPRH TPBGL FAM9B GNGT2 MAML3 USP46 TYW2 IGSF23 EIF3I CEP131 SDSL KDELR3 SKA3 SACK1F SLC4A2 TRPM5
CFAP99
